# paromomycin-4595

Organism: Homo sapiens
Source: Harmonizome dataset CMAP Signatures of Differentially Expressed Genes for Small Molecules
Set type: small molecule perturbation
Association: gene-small molecule associations by differential expression of gene following small molecule perturbation
Measurement: gene expression by microarray

Increased expression (100):
- PLK4 (polo like kinase 4)
- UNC5B (unc-5 netrin receptor B)
- AADAC (arylacetamide deacetylase)
- IFITM1 (interferon induced transmembrane protein 1)
- CLCN7 (Cl-/H+ antiporter 7)
- ISG20L2 (interferon stimulated exonuclease gene 20 like 2)
- PDE4A (phosphodiesterase 4A)
- RYR2 (ryanodine receptor 2)
- MYBPC3 (myosin binding protein C3)
- NOTCH4 (notch receptor 4)
- SCAND2P (SCAN domain containing 2 pseudogene)
- COL17A1 (collagen type XVII alpha 1 chain)
- GALNT3 (polypeptide N-acetylgalactosaminyltransferase 3)
- PATZ1 (POZ/BTB and AT hook containing zinc finger 1)
- LINC00216 (long independently transcribed non-coding RNA 216)
- FGFR4 (fibroblast growth factor receptor 4)
- IFI6 (interferon alpha inducible protein 6)
- NOP14-AS1 (NOP14 antisense RNA 1)
- CDH8 (cadherin 8)
- CIB2 (calcium and integrin binding family member 2)
- TPPP (tubulin polymerization promoting protein)
- EPHA7 (EPH receptor A7)
- BLTP1 (bridge-like lipid transfer protein family member 1)
- MTMR7 (myotubularin related protein 7)
- KEL (Kell metallo-endopeptidase (Kell blood group))
- SCN11A (sodium voltage-gated channel alpha subunit 11)
- C1QTNF3 (C1q and TNF related 3)
- FCGR2C (Fc gamma receptor IIc (gene/pseudogene))
- NIPAL2 (NIPA like domain containing 2)
- BIRC7 (baculoviral IAP repeat containing 7)
- CCDC40 (coiled-coil domain 40 molecular ruler complex subunit)
- ZBED4 (zinc finger BED-type containing 4)
- GPATCH4 (G-patch domain containing 4 (gene/pseudogene))
- TRAF3IP3 (TRAF3 interacting protein 3)
- PML (PML nuclear body scaffold)
- DHRS12 (dehydrogenase/reductase 12)
- TAS2R10 (taste 2 receptor member 10)
- MICOS10P1 (MICOS10 pseudogene 1)
- KLHDC8A (kelch domain containing 8A)
- CHI3L2 (chitinase 3 like 2)
- ZNF44 (zinc finger protein 44)
- NOVA2 (NOVA alternative splicing regulator 2)
- ACOX3 (acyl-CoA oxidase 3, pristanoyl)
- ARNT (aryl hydrocarbon receptor nuclear translocator)
- PTGER3 (prostaglandin E receptor 3)
- SLC5A3 (solute carrier family 5 member 3)
- ARHGAP44 (Rho GTPase activating protein 44)
- FDPS (farnesyl diphosphate synthase)
- IL9R (interleukin 9 receptor)
- PIGO (phosphatidylinositol glycan anchor biosynthesis class O)
- MORC1 (MORC family CW-type zinc finger 1)
- GSPT1 (G1 to S phase transition 1)
- MTCP1 (mature T cell proliferation 1)
- PENK (proenkephalin)
- NR4A1 (nuclear receptor subfamily 4 group A member 1)
- PCDHGA10 (protocadherin gamma subfamily A, 10)
- RBBP9 (RB binding protein 9, serine hydrolase)
- ELK1 (ETS transcription factor ELK1)
- GNA15 (G protein subunit alpha 15)
- CMKLR2 (chemerin chemokine-like receptor 2)
- GAB1 (GRB2 associated binding protein 1)
- LOC284244
- GIMAP5 (GTPase, IMAP family member 5)
- MTCL2 (microtubule crosslinking factor 2)
- TUBB7P (tubulin beta 7 pseudogene)
- XPNPEP1 (X-prolyl aminopeptidase 1)
- TP53I11 (tumor protein p53 inducible protein 11)
- NPAS3 (neuronal PAS domain protein 3)
- SPRED2 (sprouty related EVH1 domain containing 2)
- GNAQ (G protein subunit alpha q)
- SGCD (sarcoglycan delta)
- ATXN7L1 (ataxin 7 like 1)
- ZCCHC14 (zinc finger CCHC-type containing 14)
- FSCN3 (fascin actin-bundling protein 3)
- PELI2 (pellino E3 ubiquitin protein ligase family member 2)
- BAIAP2 (BAR/IMD domain containing adaptor protein 2)
- PHF20 (PHD finger protein 20)
- COL14A1 (collagen type XIV alpha 1 chain)
- NFKBIB (NFKB inhibitor beta)
- GPX5 (glutathione peroxidase 5)
- ST7L (suppression of tumorigenicity 7 like)
- FUT2 (fucosyltransferase 2 (H blood group))
- UPK2 (uroplakin 2)
- RETN (resistin)
- SERGEF (secretion regulating guanine nucleotide exchange factor)
- ART1 (ADP-ribosyltransferase 1)
- WDR1 (WD repeat domain 1)
- SVEP1 (sushi, von Willebrand factor type A, EGF and pentraxin domain containing 1)
- CREM (cAMP responsive element modulator)
- LMNA (lamin A/C)
- TOR1AIP1 (torsin 1A interacting protein 1)
- GOLGA8A (golgin A8 family member A)
- ENO3 (enolase 3)
- PTPRB (protein tyrosine phosphatase receptor type B)
- HTR4 (5-hydroxytryptamine receptor 4)
- COMP (cartilage oligomeric matrix protein)
- MAB21L1 (mab-21 like 1)
- NOTCH3 (notch receptor 3)
- GPR137 (G protein-coupled receptor 137)
- ACSS3 (acyl-CoA synthetase short chain family member 3)

Decreased expression (98):
PPP1R9A, ZNF668, FBXO31, SLC35C1, ZNF446, NOTCH1, PLEKHF1, ZNF768, STON1, PACS1, CSF1R, TRDMT1, HOXA4, TSKU, C3, APOLD1, GPRIN2, RUSC2, DLK2, GMEB1, AGMAT, PXMP4, PEX26, GAL3ST4, ZNF667,
ELSPBP1, EPHA4, C14orf93, CLDN11, MLYCD, POTEKP, RAB3IL1, ACTR3B, MRPL52, ODF2, H2BC14, VGF, PLCD1, SCARA3, FBXL7, MRNIP, CPEB1, SLC9A8, TUBA3C, SAYSD1, FAM222B, CTC1, COL9A2, ATP1A3, C10orf88,
H4C1, DAGLA, YOD1, TSPAN2, DDX51, TRIM45, CINP, VASH1, ZNF675, DFFB, PIK3R2, ADAMTS3, VN1R1, KLF13, SLC4A3, IRAK4, LY6D, ZHX3, F3, ZNF862, HSPA1L, HOXA1, FGF23, MDFI, MUC3B,
TUT1, ABHD17B, ARHGEF16, PER3, PRF1, COPG2IT1, LSM14B, TSC22D4, HOOK1, CYP39A1, RAB36, DNAJC28, NRTN, OPLAH, DCUN1D2, PICK1, NAA80, OR2F1, ABTB2, DUSP9, MEGF8, FKBP10, PDK4
